Organism: Homo sapiens
Source: BioGRID ORCS
Library: CRISPRn Targeted Transcription Factor Domain Library (Vakoc, 2018) (CRISPRn, knockout, Cas9)
Format: Pool, negative selection
Genes scored: 1427
Analysis: Log2 Fold Change (L2FC)
Hit criterion: Score.1 (CRISPR Score (CS)) < -1.5
Study: Tarumoto Y (2018), PMID 29526696

Hits (169):
- IRF8: CRISPR Score (CS) -8.93
- TERF1: CRISPR Score (CS) -8.71
- ATF4: CRISPR Score (CS) -8.51
- MYC: CRISPR Score (CS) -8.37
- MEF2D: CRISPR Score (CS) -8.32
- MYB: CRISPR Score (CS) -8.29
- HINFP: CRISPR Score (CS) -8.19
- HMGB1: CRISPR Score (CS) -8.04
- CEBPA: CRISPR Score (CS) -7.85
- TTF1: CRISPR Score (CS) -7.71
- MEF2C: CRISPR Score (CS) -7.53
- THAP1: CRISPR Score (CS) -7.4
- ZFP64: CRISPR Score (CS) -7.32
- SRF: CRISPR Score (CS) -7.15
- ZPR1: CRISPR Score (CS) -7.1
- CTCF: CRISPR Score (CS) -7.09
- CEBPZ: CRISPR Score (CS) -7.05
- NRF1 (nuclear respiratory factor 1): CRISPR Score (CS) -7.05
- TOX4: CRISPR Score (CS) -7.01
- MTF1: CRISPR Score (CS) -6.99
- SPI1: CRISPR Score (CS) -6.94
- E2F3: CRISPR Score (CS) -6.92
- ID2: CRISPR Score (CS) -6.88
- SUB1: CRISPR Score (CS) -6.83
- UBTF: CRISPR Score (CS) -6.78
- GTF3A: CRISPR Score (CS) -6.76
- SREBF1: CRISPR Score (CS) -6.6
- ZZZ3: CRISPR Score (CS) -6.56
- GFI1: CRISPR Score (CS) -6.53
- ZNF207: CRISPR Score (CS) -6.52
- CDC5L: CRISPR Score (CS) -6.38
- TERF2: CRISPR Score (CS) -6.18
- SMARCE1: CRISPR Score (CS) -6.15
- CBFB: CRISPR Score (CS) -6.14
- YY1: CRISPR Score (CS) -6.1
- ZBTB11: CRISPR Score (CS) -6
- TFDP1: CRISPR Score (CS) -5.99
- MAX: CRISPR Score (CS) -5.96
- ZBTB17: CRISPR Score (CS) -5.93
- SP1: CRISPR Score (CS) -5.9
- FOXD4L6 (forkhead box D4 like 6): CRISPR Score (CS) -5.83
- GABPA: CRISPR Score (CS) -5.83
- STAT5B: CRISPR Score (CS) -5.69
- SP3: CRISPR Score (CS) -5.66
- TFAP4: CRISPR Score (CS) -5.63
- FOXD4L5: CRISPR Score (CS) -5.54
- SNAPC4 (small nuclear RNA activating complex polypeptide 4): CRISPR Score (CS) -5.49
- YBX1: CRISPR Score (CS) -5.46
- ZNF335: CRISPR Score (CS) -5.41
- NFYC (nuclear transcription factor Y subunit gamma): CRISPR Score (CS) -5.17
- FOXD4L1: CRISPR Score (CS) -4.94
- MEIS1: CRISPR Score (CS) -4.92
- NFYA: CRISPR Score (CS) -4.85
- THAP12: CRISPR Score (CS) -4.73
- MYBL2: CRISPR Score (CS) -4.62
- SCX: CRISPR Score (CS) -4.23
- ZNF407: CRISPR Score (CS) -4.22
- TADA2A: CRISPR Score (CS) -4.15
- ZFP41: CRISPR Score (CS) -4.03
- CEBPD: CRISPR Score (CS) -3.89
- TFAM: CRISPR Score (CS) -3.82
- NFYB: CRISPR Score (CS) -3.79
- RCOR1: CRISPR Score (CS) -3.77
- TADA2B (transcriptional adaptor 2B): CRISPR Score (CS) -3.74
- ARID1A: CRISPR Score (CS) -3.64
- ZNF408: CRISPR Score (CS) -3.59
- FOSL2: CRISPR Score (CS) -3.44
- ZNF143: CRISPR Score (CS) -3.43
- ELF1: CRISPR Score (CS) -3.38
- ZEB2: CRISPR Score (CS) -3.32
- CERS2: CRISPR Score (CS) -3.31
- ZBTB7A: CRISPR Score (CS) -3.27
- ZNF236: CRISPR Score (CS) -3.26
- JUND: CRISPR Score (CS) -3.24
- ZNF574: CRISPR Score (CS) -3.23
- ARID4A: CRISPR Score (CS) -3.19
- ZNF148: CRISPR Score (CS) -3.17
- HMGXB3: CRISPR Score (CS) -3.15
- MAFA: CRISPR Score (CS) -3.1
- HSF1: CRISPR Score (CS) -3.1
- NFE2L1 (NFE2 like bZIP transcription factor 1): CRISPR Score (CS) -3.04
- DNAJC2 (DnaJ heat shock protein family (Hsp40) member C2): CRISPR Score (CS) -3.03
- ZNF786: CRISPR Score (CS) -3.03
- ZNF687: CRISPR Score (CS) -3.02
- RUNX1: CRISPR Score (CS) -2.99
- SETDB1: CRISPR Score (CS) -2.97
- IKZF1: CRISPR Score (CS) -2.95
- LIN28A (lin-28 RNA binding posttranscriptional regulator A): CRISPR Score (CS) -2.87
- KAT7: CRISPR Score (CS) -2.84
- ZNF629: CRISPR Score (CS) -2.81
- MZF1: CRISPR Score (CS) -2.81
- PRDM15: CRISPR Score (CS) -2.72
- ZMIZ1: CRISPR Score (CS) -2.72
- FOXD4 (forkhead box D4): CRISPR Score (CS) -2.72
- FOXD1: CRISPR Score (CS) -2.71
- FLI1: CRISPR Score (CS) -2.7
- ZNF679 (zinc finger protein 679): CRISPR Score (CS) -2.65
- RXRB (retinoid X receptor beta): CRISPR Score (CS) -2.59
- GLI4: CRISPR Score (CS) -2.55
- ZNF813: CRISPR Score (CS) -2.48
- VEZF1: CRISPR Score (CS) -2.46
- POU2F1: CRISPR Score (CS) -2.41
- ZNF174: CRISPR Score (CS) -2.39
- ARID2: CRISPR Score (CS) -2.37
- ARID3A: CRISPR Score (CS) -2.37
- STAT5A (signal transducer and activator of transcription 5A): CRISPR Score (CS) -2.34
- NCOR1: CRISPR Score (CS) -2.32
- PIAS4: CRISPR Score (CS) -2.31
- SCRT1: CRISPR Score (CS) -2.28
- ZFY: CRISPR Score (CS) -2.23
- ZNF689 (zinc finger protein 689): CRISPR Score (CS) -2.18
- SPIB: CRISPR Score (CS) -2.17
- OSR1 (odd-skipped related transcription factor 1): CRISPR Score (CS) -2.14
- GMEB1 (glucocorticoid modulatory element binding protein 1): CRISPR Score (CS) -2.12
- ZNF91: CRISPR Score (CS) -2.05
- HIVEP1: CRISPR Score (CS) -2.04
- ZNF98: CRISPR Score (CS) -1.99
- MBD2: CRISPR Score (CS) -1.99
- ZBTB10: CRISPR Score (CS) -1.96
- HMGXB4 (HMG-box containing 4): CRISPR Score (CS) -1.95
- SIX5: CRISPR Score (CS) -1.93
- ST18: CRISPR Score (CS) -1.91
- CREB1: CRISPR Score (CS) -1.91
- ZNF425: CRISPR Score (CS) -1.89
- HOXB1: CRISPR Score (CS) -1.89
- ZNF503 (zinc finger protein 503): CRISPR Score (CS) -1.89
- ZNF696: CRISPR Score (CS) -1.88
- PHOX2B: CRISPR Score (CS) -1.88
- IRX1: CRISPR Score (CS) -1.87
- ZNF551: CRISPR Score (CS) -1.85
- TGIF1: CRISPR Score (CS) -1.84
- SSRP1: CRISPR Score (CS) -1.84
- CRX: CRISPR Score (CS) -1.83
- POU5F1: CRISPR Score (CS) -1.82
- MAZ: CRISPR Score (CS) -1.81
- IRX3: CRISPR Score (CS) -1.81
- MYBL1: CRISPR Score (CS) -1.79
- BHLHA15: CRISPR Score (CS) -1.79
- ZHX1: CRISPR Score (CS) -1.75
- ESRRB: CRISPR Score (CS) -1.75
- ZFP36: CRISPR Score (CS) -1.75
- ELF2: CRISPR Score (CS) -1.75
- MAFG: CRISPR Score (CS) -1.74
- HOXD10: CRISPR Score (CS) -1.73
- THAP11: CRISPR Score (CS) -1.72
- ZNF705G: CRISPR Score (CS) -1.7
- EVX2: CRISPR Score (CS) -1.7
- ZBTB35: CRISPR Score (CS) -1.7
- LHX5: CRISPR Score (CS) -1.68
- MSX2: CRISPR Score (CS) -1.67
- ZNF48: CRISPR Score (CS) -1.67
- ZNF281: CRISPR Score (CS) -1.66
- GSC2: CRISPR Score (CS) -1.66
- SMAD3: CRISPR Score (CS) -1.64
- TRERF1: CRISPR Score (CS) -1.64
- GATA2: CRISPR Score (CS) -1.63
- ZNF699: CRISPR Score (CS) -1.62
- ZNF135: CRISPR Score (CS) -1.61
- ZBTB21: CRISPR Score (CS) -1.6
- ERF: CRISPR Score (CS) -1.6
- HMBOX1: CRISPR Score (CS) -1.6
- AHRR: CRISPR Score (CS) -1.58
- HNF4G: CRISPR Score (CS) -1.58
- ZNF705A: CRISPR Score (CS) -1.58
- ASCL4: CRISPR Score (CS) -1.56
- ZNF716: CRISPR Score (CS) -1.56
- ZNF285: CRISPR Score (CS) -1.55
- ZNF16: CRISPR Score (CS) -1.53
- MLX: CRISPR Score (CS) -1.53

Screen: Cell-essential genes from a targeted transcription factor screen in MOLM-13
this is not a genome-wide screen; the authors screened a targeted transcription factor domain library in AML versus non-AML cells
Cells: MOLM-13 (Acute Myeloid Leukemia Cell Line)
Setup: Timecourse, 12 Doublings
Phenotype: cell proliferation
